BRD-A15297126_FLUOCINONIDE_HCC515_6.0_h_10.0_um
Homo sapiens, Harmonizome dataset LINCS L1000 CMAP Signatures of Differentially Expressed Genes for Small Molecules

Set type: small molecule perturbation
Association: gene-small molecule associations by differential expression of gene following small molecule perturbation
Measurement: gene expression by L1000 assay

Increased expression (79):
- HMGB3 (high mobility group box 3)
- RHOB (ras homolog family member B)
- ZFP36 (ZFP36 zinc finger CCCH-type)
- PEG10 (paternally expressed 10)
- IFNGR1 (interferon gamma receptor 1)
- TLE1 (TLE family member 1, transcriptional corepressor)
- CSF3R (colony stimulating factor 3 receptor)
- MUC1 (mucin 1, cell surface associated)
- NFKBIA (NFKB inhibitor alpha)
- GALNT14 (polypeptide N-acetylgalactosaminyltransferase 14)
- ADAMDEC1 (ADAM like decysin 1)
- MYC (MYC proto-oncogene, bHLH transcription factor)
- PER1 (period circadian regulator 1)
- TLR2 (toll like receptor 2)
- SERPINA1 (serpin family A member 1)
- KLF4 (KLF transcription factor 4)
- SYBU (syntabulin)
- ME2 (malic enzyme 2)
- ITGA8 (integrin subunit alpha 8)
- CD24 (CD24 molecule)
- ACSL1 (acyl-CoA synthetase long chain family member 1)
- TOB1 (transducer of ERBB2, 1)
- CALML4 (calmodulin like 4)
- CXCL5 (C-X-C motif chemokine ligand 5)
- JAG1 (jagged canonical Notch ligand 1)
- PXDN (peroxidasin)
- SIK1 (salt inducible kinase 1)
- ST3GAL5 (ST3 beta-galactoside alpha-2,3-sialyltransferase 5)
- RARRES1 (retinoic acid receptor responder 1)
- DNAJC15 (DnaJ heat shock protein family (Hsp40) member C15)
- KRT5 (keratin 5)
- TPD52 (tumor protein D52)
- CDH1 (cadherin 1)
- THAP11 (THAP domain containing 11)
- CD59 (CD59 molecule (CD59 blood group))
- CYP4B1 (cytochrome P450 family 4 subfamily B member 1)
- IL13RA1 (interleukin 13 receptor subunit alpha 1)
- SPINK1 (serine peptidase inhibitor Kazal type 1)
- VCAN (versican)
- NOL3 (nucleolar protein 3)
- PRR15L (proline rich 15 like)
- ME1 (malic enzyme 1)
- CLNS1A (chloride nucleotide-sensitive channel 1A)
- FLRT3 (fibronectin leucine rich transmembrane protein 3)
- KLF2 (KLF transcription factor 2)
- GADD45B (growth arrest and DNA damage inducible beta)
- CFD (complement factor D)
- CAV1 (caveolin 1)
- FKBP5 (FKBP prolyl isomerase 5)
- CEBPD (CCAAT enhancer binding protein delta)
- PDK4 (pyruvate dehydrogenase kinase 4)
- ZBTB16 (zinc finger and BTB domain containing 16)
- MPO (myeloperoxidase)
- DEPP1 (DEPP autophagy regulator 1)
- RAB11FIP1 (RAB11 family interacting protein 1)
- S100A9 (S100 calcium binding protein A9)
- CLIC5 (CLIC family member 5)
- IGL (immunoglobulin lambda locus)
- 1060P11.3
- S100A8 (S100 calcium binding protein A8)
- CD163 (CD163 molecule)
- HPGD (15-hydroxyprostaglandin dehydrogenase)
- CASP1 (caspase 1)
- ITM2A (integral membrane protein 2A)
- CCND2 (cyclin D2)
- F13A1 (coagulation factor XIII A chain)
- TSC22D3 (TSC22 domain family member 3)
- RBM47 (RNA binding motif protein 47)
- PTEN (phosphatase and tensin homolog)
- NOTCH1 (notch receptor 1)
- SLPI (secretory leukocyte peptidase inhibitor)
- TYRP1 (tyrosinase related protein 1)
- CRYBG1 (crystallin beta-gamma domain containing 1)
- CLU (clusterin)
- CRIP1 (cysteine rich protein 1)
- MYO5C (myosin VC)
- CDKN1A (cyclin dependent kinase inhibitor 1A)
- SLC11A1 (solute carrier family 11 member 1)
- RGS2 (regulator of G protein signaling 2)

Decreased expression (69):
- ACKR3 (atypical chemokine receptor 3)
- ALDH1A3 (aldehyde dehydrogenase 1 family member A3)
- ANXA3 (annexin A3)
- ARL4C (ARF like GTPase 4C)
- CALML5 (calmodulin like 5)
- CCL2 (C-C motif chemokine ligand 2)
- CD79A (CD79a molecule)
- CDO1 (cysteine dioxygenase type 1)
- CEMIP (cell migration inducing hyaluronidase 1)
- CLEC2B (C-type lectin domain family 2 member B)
- COL15A1 (collagen type XV alpha 1 chain)
- COLEC12 (collectin subfamily member 12)
- CPE (carboxypeptidase E)
- CREM (cAMP responsive element modulator)
- CSRP2 (cysteine and glycine rich protein 2)
- CXCL8 (C-X-C motif chemokine ligand 8)
- DDAH1 (dimethylarginine dimethylaminohydrolase 1)
- DERA (deoxyribose-phosphate aldolase)
- DHRS3 (dehydrogenase/reductase 3)
- DKK1 (dickkopf Wnt signaling pathway inhibitor 1)
- DST (dystonin)
- EGR2 (early growth response 2)
- ENC1 (ectodermal-neural cortex 1)
- FADS1 (fatty acid desaturase 1)
- FEZ1 (fasciculation and elongation protein zeta 1)
- FHL2 (four and a half LIM domains 2)
- FKBP1B (FKBP prolyl isomerase 1B)
- FOLR1 (folate receptor alpha)
- FOSL1 (FOS like 1, AP-1 transcription factor subunit)
- H4C3 (H4 clustered histone 3)
- HLA-DQA1 (major histocompatibility complex, class II, DQ alpha 1)
- HSPA1A (heat shock protein family A (Hsp70) member 1A)
- IER3 (immediate early response 3)
- KYNU (kynureninase)
- LIMCH1 (LIM and calponin homology domains 1)
- MAF (MAF bZIP transcription factor)
- MAFF (MAF bZIP transcription factor F)
- MEIS2 (Meis homeobox 2)
- MGLL (monoglyceride lipase)
- NR4A3 (nuclear receptor subfamily 4 group A member 3)
- P2RX5 (purinergic receptor P2X 5)
- PCP4 (Purkinje cell protein 4)
- PIP (prolactin induced protein)
- PKIA (cAMP-dependent protein kinase inhibitor alpha)
- PLPP3 (phospholipid phosphatase 3)
- PMP22 (peripheral myelin protein 22)
- PRKACB (protein kinase cAMP-activated catalytic subunit beta)
- PRSS21 (serine protease 21)
- RELB (RELB proto-oncogene, NF-kB subunit)
- RTN1 (reticulon 1)
- S100P (S100 calcium binding protein P)
- SC5D (sterol-C5-desaturase)
- SDC2 (syndecan 2)
- SERPINB9 (serpin family B member 9)
- SERTAD2 (SERTA domain containing 2)
- SLC2A1 (solute carrier family 2 member 1)
- SLC7A11 (solute carrier family 7 member 11)
- SMAD3 (SMAD family member 3)
- SORL1 (sortilin related receptor 1)
- SOX9 (SRY-box transcription factor 9)
- SPON2 (spondin 2)
- TARP (TCR gamma alternate reading frame protein)
- TCN1 (transcobalamin 1)
- TGFBI (transforming growth factor beta induced)
- TMSB15A (thymosin beta 15A)
- WNT5A (Wnt family member 5A)
- XCL1 (X-C motif chemokine ligand 1)
- ZHX2 (zinc fingers and homeoboxes 2)
- ZMIZ1 (zinc finger MIZ-type containing 1)
